Gene list: PTGER3
Species: Homo sapiens
Database: Harmonizome dataset LINCS L1000 CMAP CRISPR Knockout Consensus Signatures
Description: prostaglandin E receptor 3 (subtype EP3). The protein encoded by this gene is a member of the G-protein coupled receptor family. This protein is one of four receptors identified for prostaglandin E2 (PGE2). This receptor may have many biological functions, which involve digestion, nervous system, kidney reabsorption, and uterine contraction activities. Studies of the mouse counterpart suggest that this receptor may also mediate adrenocorticotropic hormone response as well as fever generation in response to exogenous and endogenous stimuli. Multiple transcript variants encoding different isoforms have been found for this gene. [provided by RefSeq, Aug 2009] (NCBI Entrez Gene Database, 5733)
Link: https://ncbi.nlm.nih.gov/gene/5733
Set type: gene perturbation
Association: gene-gene associations by differential expression of gene A following perturbation of gene B
Measurement: gene expression by L1000 assay

Increased expression (249):
HOPX, RPS4Y1, CTSH, PPIC, MAP7, HS2ST1, ALDH3A2, TMEM14A, GSTT1, CEMIP, GSTA4, S100A2, GNG10, KDM5D, CD2, CASP7, IMPA2, METRN, IGFBP2, CYB5A, PRF1, SERPINB2, SFTPC, GNAO1, CD9,
GSAP, TMEM14B, CD8A, CNPY3, SPINK2, SFTPA2, CHAC1, PGAM1, VSNL1, NVL, PSMD10, TMEM126B, EIF1AY, LGALS8, NEDD9, KRT16, ALOX5AP, PCLAF, TPSAB1, HOXC6, AK1, RHOA, ITGAE, COXFA4, LGALS2,
MKNK1, SLC15A2, CST7, H2AC25, TPD52L1, ATP6V0E2, CAMK1, ANGPT1, RAMP1, TSPAN6, GTPBP8, RIT1, SLC27A2, TACSTD2, TM7SF2, USP18, AKR1C2, CD84, ITGB2, SELENOF, SPTSSA, TMEM158, SERPINI1, CD58, HBD,
IFITM3, HPGDS, EMP1, NREP, GNLY, NKG7, CSK, ATP11B, S100A10, BIN1, COXFA4L2, CXCL9, GPER1, EML3, RAB25, HLA-DMA, PERP, KRAS, MYL12A, SERPINB6, SLC1A3, RPA3, GZMH, PHLDA2, RHOB,
NXT2, IFI6, SGCB, CX3CR1, NPY, GLO1, AQP3, SHROOM2, SFTPD, ACOT9, CRLF1, CD99, MPC2, GZMA, COPS7A, CA12, POLR2L, GTF2A2, CEL, GALNT1, UBL3, SCEL, HNMT, AGT, ACTC1,
ARL5A, NMB, SDHAF3, HPN, TCEAL1, ITM2A, SNHG14, FGGY, KLRK1, ARF3, LYRM4, SPON2, GALNT11, PTGES2, KRT6A, VKORC1, EPS8, CSTA, LAT2, DEGS1, RXRA, MNAT1, PLA2G2A, PRSS8, SCGB1A1,
SERPINF1, TMEM267, PMM1, TIMP3, TNFRSF12A, DAPK1, SMYD3, BTF3P11, CRIP1, CCR5, SPRR1B, AMT, TMEM176B, IL2RB, GET1, HOXC10, ERMP1, MMP7, DYNLL1, PRDX4, CITED2, GIPC1, CD1C, RHOH, CXCL11,
RPS5, POLR1D, SPRR2B, NEK7, AMH, EPHA4, CHST2, LIF, IFITM2, CD1A, UXT, TM2D1, CD69, SUMO1, CCL5, NCOA3, MREG, PLXDC1, CHST12, ARL6IP5, CHMP5, KYNU, MRPS12, PRUNE1, DUSP14,
PHACTR2, LSR, NSMF, DLEU1, AMACR, AKAP8, APOD, SRC, ALG6, SFTPB, LY86, PLS3, PGK1, COA3, SLC25A11, AMDHD2, CAMKK2, BIN2, RTP4, HDDC2, ABHD14A, BHMT, CDKN2A, ATP6V0E1, NQO2,
CD46, SELENOT, TLK2, COX16, RNF167, ATP6V1D, MED13, P4HTM, TMEM176A, TXN, SCAND1, REEP5, LYN, ARPC5, GPR37, CLDN4, HPGD, TNFSF4, CXCL13, TPI1, GET3, GTF2H5, AKR1C1, UBE2M

Decreased expression (249):
SFRP1, BHLHE41, PEG3, CXCL12, OLFM4, XIC, MAGEA3, PNMA8A, SLC26A3, HERPUD1, ID1, ADD3, CLC, SRPX, DLK1, GPRC5B, MGLL, GREM1, F3, SGCE, FBXO11, CRABP1, MS4A3, PDCD4, ROBO1,
SORL1, SYNM, HSPH1, ATF3, ASAP2, XPNPEP1, CXCL8, DNAJC6, GOLGA8A, NPTX2, ATP1A2, GPM6B, GOLM1, MDK, MT1X, MAGEA12, PFKFB3, SEMA6A, KRT20, PLIN2, FABP1, HSD17B2, HMGCS2, PABPC4, ARFGEF1,
TMEM255A, HK1, ZNF423, IRS2, EIF5A, CFD, PLP1, RGS5, INSR, TCEAL2, EDN3, DDX21, PDE1A, PLLP, NLGN4X, OGN, FGFR3, STXBP2, ARHGEF40, RASA4, STK10, ARNT2, JCHAIN, FGFR1, TPD52,
PSCA, SMC1A, ZNF331, NPY1R, MAGED2, TFF1, CRISP3, VWF, RGS1, MYH10, RNF144A, NAP1L3, GNA11, HYOU1, CHP2, BEX4, UGT2B28, SLC24A3, PLAT, KRT18, MYH11, NOLC1, RASSF2, MYBL2, MKNK2,
L1CAM, CRISPLD2, CA2, PABPC3, SI, SSPN, XK, DDX42, HSPA4, MT2A, PADI2, PHIP, RRAGD, PBX1, CEACAM7, NFIB, GNAQ, DDR2, SST, SLC43A3, ANKS1A, CD320, ARG2, ANXA3, NUCLEOLIN,
ISYNA1, HSPA5, PTCH1, QKI, FCGBP, SCUBE2, CPE, PIP5K1B, FGFR2, ZBTB10, PPIF, EEF1A2, SLC12A2, LGALS3BP, MAP4K4, KRT8, TAC1, HNRNPU, IRAK3, FTH1, IL1R1, MARCKS, AKAP12, SCG5, GPD1L,
USP22, EIF6, BCAT1, ATIC, FRMD4A, MPO, ALDOB, FAM107A, ELANE, ZFP36L2, FBXO21, ANK2, MBD1, MBNL1, MT1H, SARAF, PPP1R16B, LRP4, ADIRF, ZFAND5, PRKAR2B, MACIR, SMARCC1, GABRE, SLC16A5,
ADGRL4, GPA33, SGCG, CAB39, MSH2, BTG3, TFRC, MS4A12, NUP93, ZNF721, RELN, CLIC5, ADAT1, CHEK1, ATF5, UTP14A, HNRNPM, A2M, PELI1, PDIA3, NANS, SHCBP1, CCP110, NAP1L2, TFPI2,
ANO1, NFASC, COL14A1, ID3, ITM2C, OPHN1, SERPINA1, SEL1L, NPIPB3, MT1E, KIF5C, C7, PITX3, MATN2, ORC1, PDZD2, ASAP1, AFF1, COL15A1, DTX4, RET, EPRS1, RCAN1, ANPEP, PDK4,
PROM1, FKBP5, TCN1, FIS1, WIPI1, NOP56, GINS4, SCGB2A2, RBM34, CAMP, KCNJ16, SLC27A6, LRIG1, SOX17, ZMYND8, DNAJB4, HEPH, MMD, MT1F, C14orf132, FHL1, NLRP2, LGALS4, TFDP1
